Silenced gene: SLC25A37
Species: Homo sapiens
Database: CM4AI KOLF21J CRISPRi Gene Perturbation Atlas, Harmonizome

Up-regulated genes (262):
TIGD3, BIK, BCAR3, COL9A2, SYTL5, GJA3, ITPRIP, PITX3, GBP6, ARFGAP1, STAP1, GREM2, INPP5E, FA2H, SEMA3G, AMH, RIBC2, P2RX7, H3C14, TXNDC2, FSHR, ZNF556, NPIPA8, CEACAM20, F2RL1,
SRP68, FCRLB, GRTP1, SH2D7, TRIM75, NEK7, PLIN3, SLC43A1, PIK3AP1, NHLH1, IL27, SMTNL2, PRR35, AGAP2, PADI4, CRIP1, GALNT10, CTSW, GPR26, NEUROD4, CAB39L, FOSB, VCX3B, LOC124902436, SNTB1,
SCNN1B, RINL, SCN7A, DPP7, SLC2A9, SMIM41, PJVK, HORMAD1, TRPV6, FOXN4, ZNF597, MYOM2, KCNJ9, OR2A14, PNMA8C, SLC45A1, JAML, THBD, IL21R, SGCG, CCDC68, TYR, PIWIL2, GYPC, WFDC10A,
KCTD4, MUC5B, TTC22, OR12D2, GMFG, TRAF3IP3, MEOX2, PGAM2, DRC1, BTNL8, MASP2, TEX11, TICAM1, GPR27, MON1B, TAS1R1, KLRC3, ATOH7, AQP7, OR2AG2, PLPP4, KIAA2013, GPX2, SPMIP2, P2RX1,
NOTCH2NLB, SLC22A25, ZBTB16, CFAP184, CEP20, ZNF804A, INSM1, RERG, DAO, APBB1IP, NOTUM, LECT2, VWA2, GDA, PLA2G10, H4C12, ANKRD34A, LAG3, DDX53, FAIM2, EFCAB3, CHRNB2, NPTN, ZNF460, IGDCC4,
FSIP1, CERS2, OR2AT4, ANKRD61, CBLIF, CATSPERZ, GPR150, LAT, PAX7, PPP1R14C, TRAF2, ADAMTSL2, CPHXL, TMEM121, CEMP1, MOK, ABCC11, UBXN10, SERPINB8, CDHR4, CA8, GHRHR, TMC2, C2CD4C, GNAT3,
PADI3, SGF29, CPLX1, OR56B1, PANX2, DNAJB11, CLDN9, UBE2R2, SIX6, GJA5, ZBED6, C10orf90, PTH1R, RGPD5, PLA2G5, SPDEF, GALNT14, FOXL1, CD28, GP1BA, ADGB, TNFSF4, C10orf67, KCNMB1, CEBPA,
HPX, MORC1, SPATA9, CDH22, ASTL, FMO2, PLAAT4, AVP, SACK1D, ESYT2, UNC93A, SPOP, DCLK3, RCOR3, RGS11, STARD4, AMN, RAD21L1, TWIST1, CLDN2, TBX20, INPP5K, IRX3, IL11, ZIC4,
CCDC170, NDEL1, TACSTD2, PKP1, ALX1, SIGIRR, TMEFF1, ITGAL, ELFN2, ZNF250, POU5F2, GSTT4, CXCR5, TMEM40, IL4I1, FAT2, ZNF623, CHP2, TREH, DRD5, ANGPTL6, KLK7, SH2D6, OR2A25, OR52A1,
MYBPHL, ARL13A, LRRC72, ZNF324, ADAMTS15, SLC6A3, MUC6, TRPM8, IL15RA, TLE4, GPD1, GPR75, KRR1, CDH5, S100Z, HPCAL4, ATP8B4, MFHAS1, KRIT1, REEP1, TMPRSS6, HNRNPA2B1, PIERCE2, SLCO2B1, LEF1,
TMEM179, RPH3A, SPEN, RIN3, HES4, HTR1B, CXCL14, TP53INP2, GLRA3, ROCK2, GPR180, WAPL
